Set: GSE146612 2 V 3 AMIODARONE HUMAN
Species: Homo sapiens
Database: Enrichr library RummaGEO DrugPerturbations 2025
Study: GSE146612
Set type: genes differentially expressed after treatment with a drug or compound
Resource: https://rummageo.com/

Up-regulated or higher (829):
NIPSNAP1, ACSL4, LRRN1, LAMTOR1, MGAT4B, RTN4R, CYP4X1, LOXL2, ADH5, TRIM37, ZFYVE1, SOAT2, FAHD1, LDHA, ANKRD1, MTHFR, LITAF, GNPDA1, SLC46A3, SLC50A1, TMEM181, LYRM2, CLN3, BHLHE40, GPR137B,
TDRKH, CMBL, GSK3B, CSTB, WASHC3, CYB5B, PPT1, METRNL, SQLE, SLC38A7, KLF5, VAT1, MYO1B, DDAH1, GABARAP, FDPS, OSGIN2, LAMTOR5, PCSK9, AJUBA, ASAP3, KLHL21, EIF2S3, VEGFC, MGAT4A,
GALM, CALD1, THEM6, CD63, CXXC1, KCNAB2, ELOVL7, VEGFA, RAB26, IFNGR2, HES6, ESCO1, SC5D, SLC25A13, MFSD1, CSF2RA, ACLY, PER3, HOXD8, ATP6V1E1, MFHAS1, RPH3A, UAP1L1, SH3D19, ARMCX3,
FLCN, VPS41, SLC2A3, VPS26C, RAB5B, POPDC3, GATAD1, NIBAN1, HEG1, TMCC1, RND3, AGPAT4, ITGAX, KIAA0513, HAGH, UBN1, TRIM25, MSI2, KAT2B, SLC9A3, IRAK1, TLCD3A, LIPG, TMEM97, RAB7A,
DENND10, GPNMB, ABCB1, CLEC1B, TNFSF9, HSD17B7, SMCR8, MSANTD3, RHOQ, SPG21, VPS18, STOM, HRK, RCBTB1, GM2A, KLHL30, CHKA, AHNAK2, PCDHB16, DUSP4, ARHGEF2, LMBR1, SNX30, RNF103, WBP2,
COQ10B, SPIRE1, MSMO1, BCL7A, GNE, DOCK11, ARHGEF28, ARMCX6, LHFPL2, CCNB1IP1, MAFF, NCOA1, MXI1, CABLES2, VPS8, CYP51A1, FYN, GCNT3, SOD2, SCD, FAM162A, HIP1R, SLC29A2, RNF14, PDPK1,
ANXA5, TMEM144, PRAG1, ITSN2, APLN, CTNS, NPR1, PIK3C2A, KCTD7, CLCN3, SCPEP1, NID1, GLRX, LMBRD1, ADM2, KANK2, HMGCL, SLC22A15, TRIM38, CLTA, ELF3, TM7SF2, HMGCR, BORCS6, SGPP2,
CD46, B3GALT5, SEPHS2, KDM4B, MCUR1, SNX2, TLCD2, CD9, MOSPD1, ZNF470, LDHD, PRDM16, GNS, DNAJB6, IFI44, SLC25A3, BARX1, RNFT1, ACO1, CBX7, IFIT5, CCNG1, DBI, IFIT1, MVK,
COPRS, ALKBH7, GDF15, PCDHA12, APOC1, PPARA, PGP, FLVCR1, TBC1D20, CLCN7, FADS2, PPP1R3B, CDCP1, MGST1, POLR1D, ACOT13, ADIPOR2, LTAP1, PTPRK, RAB3B, EPOR, DPYSL2, SLC25A23, MXD1, NPC1,
IL17C, NEMP1, VDAC2, SLC16A3, ZNF761, CPQ, RBCK1, SLC1A4, ASNS, ATOSA, MICA, LONRF1, EFL1, TMEM53, GDA, TMEM192, ABCC4, IDI1, BNIP3, ALDH1L2, NLGN4X, DHX32, CYP4F11, TANC1, MPP7,
ARSL, MSANTD4, TPRG1L, PFKFB2, PROSER2, HADHA, ERG28, PSG5, GOLGA4, FAM117A, COX7A2L, AP1M2, PPP1R3D, RAB33A, SLC66A1, CTSS, SLCO4C1, MGST3, TSC22D3, MYCBP2, RNF6, PLEKHA8, PDCD6IP, SPRY4, EPAS1,
PTPRH, LYNX1, RAB32, DMXL2, CYP3A43, MPC2, RAB9A, TRDN, MYO7A, MAP3K3, CFDP1, SYNJ2BP, C14orf132, GARS1, HABP4, SIRT2, KCNJ2, RHOBTB3, HAVCR1, EIF1, LAMP1, ASPNAT, SARS1, GLYAT, WIPI1,
RGS9BP, ATP9A, ANO5, PSPH, UVRAG, CLDN12, EGFL7, PLCG2, SORT1, PTPN3, PLIN2, TMEM158, CTSL, MVD, LONP1, RASEF, PRUNE2, OASL, LPIN1, DNASE2, KLF11, TXNDC16, STX3, FTL, EPB41L1,
ATP6V1B2, LAMP2, STC2, MMAB, GRB10, PRKAG2, TTC3, PCDHGC3, PTGS2, WSB2, CYP1B1, NHERF1, PDK4, ATP6V1H, LPIN2, VPS26A, KIAA1549, RNF157, KDSR, AMDHD2, SYT1, SCML1, SLC2A6, PLOD2, RAB29,
CRACD, RAI14, HYAL3, PODXL, SWAP70, PEPD, LYN, SLC20A1, SLC25A1, NOP10, VEGFB, GMNN, OSBPL9, MCTP1, PRNP, SLC30A3, KLHL24, DDIT4, NCOA4, ABCA5, UBASH3B, CNNM2, CFH, IFIT3, AKR1A1,
INSIG1, SNAI3, ERBIN, CD24, CEBPG, CAMK1D, AKNA, SLC16A13, STRBP, PIM3, ASAH1, IER5L, ABCC2, AHCYL2, PRXL2A, SLC17A5, TSC1, LURAP1L, CSF1, PCK2, PANK1, FA2H, MT2A, MICU1, FNIP1,
FFAR2, TMEM120A, PATJ, MID1IP1, RABEP1, ABHD3, SLC41A1, PELI3, TIPARP, RFLNB, PNPLA3, LAMTOR3, SNTB1, NRDC, MUSK, USP30, MEGF9, TOLLIP, SCAPER, PACS2, HS1BP3, BNIP3L, CIC, SNCA, BEX4,
SLC33A1, NAGLU, UST, STARD4, GLB1, OSBPL1A, MTUS1, SVIL, PHTF1, HERPUD1, ALDOC, TMBIM1, PHGDH, CLMN, CETN2, PIP4P2, PGPEP1, VAC14, PGRMC1, ACSS2, RNF168, EIF4E3, OSMR, ZDHHC9, MICB,
LMO7, KLHL5, SLC38A6, KLK10, HSD17B14, TNIK, RMND5A, NSDHL, MAP1LC3B, PI4K2A, MDH1, PABPC1, CYSTM1, IER3, ABCG2, EVI5L, PRG2, IDH1, TUBA1A, GAREM2, JUND, ATP6AP1, WNT7B, SEC23B, ATP6V1D,
QPCTL, SNAP91, CALR, GOLT1A, EEIG2, PXDC1, SLC16A4, ITGA6, DKK3, ARFGEF2, PCOLCE2, CD55, ERICH4, TAX1BP1, OPTN, RAB4B, IGF2R, AXIN1, ULBP1, CDKL2, PATL1, SLC2A1, APOL1, SNX8, HSD17B12,
M6PR, PALM2AKAP2, LGMN, CEACAM1, LZTFL1, TBC1D9, SRR, FIBCD1, RDH11, CPT1A, CYBRD1, THSD4, EPS8, SOX30, CD22, NCR3LG1, OSTM1, WASHC2A, SPAG9, CERS1, ANKRD13A, AVPI1, SLCO1B3, NEK8, PINK1,
PLLP, HEXA, TBC1D14, SHE, MYO18B, LGALSL, NPC2, ARFGEF3, ORAI3, ARHGAP31, DZIP1, SLC2A13, ZBTB4, ACSM6, CALCA, ESD, DYM, MKRN1, GBA1, SCARB1, ZNF84, SLC66A3, MAP1B, WASHC2C, SLC12A7,
PPM1H, PGK1, ERP29, SGTB, ALS2, GREM1, SPNS1, OR2A25, ANK2, ARPIN-AP3S2, GTF2H1, RAB6A, SYNRG, SYNPO2, CD276, CMTR2, USP32, CFAP36, RAB3IL1, CLCN4, ANO10, ERN1, SEC61A2, OCLN, SMIM29,
CLIP2, ABLIM3, SQSTM1, DAG1, DENND4C, SEMA4B, SLC27A5, KRT20, PDXK, EPB41, PPP2R3A, NUPR1, SLC39A14, GBE1, DDIT3, P4HA2, KIAA0319, SYNC, RHCG, ATP6V1C1, SREBF2, GALNS, LDLR, DAZAP2, ENO2,
CHORDC1, H6PD, TCEAL9, PLAT, GNG11, CTSD, ACSL1, EXOC6B, IL21R, ABRACL, GCH1, MANBA, ATP6V0E1, ELOVL5, ZFP28, RNF138, LZTS3, GLP2R, ILRUN, HDAC5, IFRD1, OGDH, SLC43A1, FMNL2, ARLN,
SPAG1, SPRING1, TMEM178B, SCRN1, PKIB, ITM2B, CDHR1, ADGRG2, VPS35L, APP, FAM8A1, RNLS, DVL2, DNAJB9, EPS15, ELOVL4, MFF, TMEM156, TCEAL4, CLCN6, LRP8, MMP17, SH2D5, ACSL3, TPBG,
ANKRD27, CA9, SH2B3, SLC25A30, PLPP6, AK4, HOXB9, ABCB7, APOL2, ZDHHC7, SEPTIN3, TMEM135, YARS1, ARHGEF9, PARP11, VIPR1, DSG2, ARL8B, HKDC1, CYTH3, SLC17A7, CALU, SLC25A43, EIF2AK3, NPHS1,
CHFR, ADAM17, CCDC69, SAT2, ST6GAL1, ARHGAP26, TXNRD1, TRIM2, CHRND, GNAL, NIPA1, CERS4, EPG5, RRAGD, HTR1D, LOC102724560, MAN1C1, FZD4, FAM50A, AACS, SOX12, PHYH, DOLK, RRAGC, FDFT1,
SEPTIN10, PRKCH, SFTPA2, STS, FAM171B, ABHD4, HEXB, TRIM11, P4HA1, PAX6, HPS3, VLDLR, NBR1, TDP2, DUSP3, LBHD1, PDK3, BEX2, KIF1A, B2M, RNF185, PLAAT3, MAP3K10, RAP1GAP, TSC22D4,
FGL1, CPEB1, SCGB1D1, CYRIA, DRAM1, SLC6A6, ATF4, KLF13, CUTA, CORO1B, HPS1, HMGXB3, NFIL3, KRCC1, PSAT1, TAOK3, LYSET, BCL11B, CHAC1, KLB, RSAD2, ITPR3, PIP4P1, RAB11FIP4, DHCR7,
LRMDA, CCSER2, ACOT1, GATM, LYST, ZPLD1, CNN3, SCN9A, ANKRD9, NME7, PCYOX1, STAU2, SLC38A12, NRCAM, ACACA, P2RY2, FGFR4, EIF4B, HERC5, FBXO27, PCYT2, NT5C2, PLPBP, NDRG1, SLCO4A1,
LEPROT, FASN, PNRC1, DKKL1, ECH1, SLC16A6, LPCAT1, IBTK, PGM1, ELOVL6, CLCN5, SLFN5, RALGAPA2, RPGRIP1, DCDC2, LRRC20, TRIB3, ADSS2, EDEM1, PLEKHM1, GPR161, YIF1B, ITM2C, PPP1R15A, NUCB2,
CLIP4, RTCA, ACD, DHCR24, LOC112694756, IFIT2, PDP2, MMP1, PRKCE, ATP6V1G1, NRSN2, SERPINB8, ENSA, DIP2C, STXBP1, MFSD12, CCNG2, HMGCS1, MOSPD2, TIMM10B, AK7, VMA22, MPZL1, NPEPPS, MRPS15,
PGAP4, FOXN3, NAV3, MCOLN3

Down-regulated or lower (518):
DUS3L, CORO1A, GEMIN4, ALYREF, SFPQ, ASF1B, CDT1, CYP2C19, COQ8A, HNRNPL, DDX27, UNKL, LRRC14, NPM3, VPS72, FASTKD4, KIF23, PMEPA1, SLC2A4RG, WDR46, ACOD1, CYP24A1, EIF4G1, ELAC2, SSRP1,
AHSA1, NES, H2AX, RANGAP1, BLMH, PPP1R14B, ASL, MRPS2, MARK2, FUS, WDR62, SYMPK, DBF4B, SART1, PSMB9, TACC3, RCC1, CENPX, TEAD4, MYCBP, ATP1A4, CDCA3, RAD54L, POTEF, SF3B4,
PER2, VIM, PROSER3, RAD51AP1, SCAF1, PLCH2, PSMG3, SEPTIN9, ABCF3, IQGAP3, SLC5A6, COL1A1, FBLN2, RAB1B, PSMB5, CNOT3, CPSF1, KEAP1, TPM4, PPAN-P2RY11, CALM3, NIT1, BICD2, PRAME, TBL3,
SNCG, B4GALT2, TYMS, PPP2R1A, UHRF1, RABL6, HMGN2, RHOV, EIF3B, SKIDA1, GPS1, RTEL1, TTLL12, CSNK2B, CLEC4E, GALNT14, SLC25A10, LARS2, COG4, SMPD4, SLX1A, RUVBL2, SHPK, PSMB3, SLC29A1,
TUBGCP2, XAB2, SLC19A1, KNSTRN, SMAD3, PLK1, CRB1, TNNC1, ACTG1, KPNA2, HNRNPUL1, ATAD3A, ARL11, PODNL1, PFKFB3, WIZ, DHDDS, CHST1, RNPS1, PSMC5, PLEKHG3, SPATA33, RUVBL1, NSUN5, GNB2,
CPLX2, SH3PXD2B, GFRA3, WRAP53, TTF1, UTP4, FHOD1, AP1M1, CNIH2, LSM7, BCL3, POLRMT, CXCL6, ASRGL1, TMEM106C, RNF26, EPN1, TAX1BP3, CLUH, MDC1, GTF2F1, RGS19, UNC45B, HAUS5, CCDC86,
NOP56, CCNB1, DYNC2I2, SIVA1, ODF2, RBM14-RBM4, CNRIP1, IFITM2, MCM3AP, MRM3, PCNX3, INTS5, CANT1, BCL7C, MRM1, MCM3, ECSIT, BPIFA1, LMNB2, PWP2, NUTF2, RUSC1, BACC1, STRN4, MCM10,
EXOSC5, BCAM, MRPS34, MXD3, SF3B3, PPIB, METTL1, LRRC45, BCL2L12, IDH3G, UNC93B1, PSMD3, SNRNP25, THADA, ATAD3B, RNASEH2C, KATNB1, DDX41, THOP1, SAFB, SNU13, TUBA1B, TUFM, MYO19, EXO1,
AURKAIP1, ANAPC2, RUMY4, NOSIP, NLE1, TCF19, LAS1L, ALDH18A1, KIF18B, RNASEH2A, ARFRP1, POLR3H, ATP5F1D, CLCF1, NDUFV1, AP2B1, VTI1B, CCDC124, MCM4, SELENOW, XRCC6, ERLIN1, HSD17B10, INTS1, CYB5D1,
HSPBP1, DHX34, TLE3, NCAPD2, PTTG1, NUDT1, SART3, CCNF, TRAP1, SUSD2, KIF20A, BRAT1, SPC24, PSME3, WDR90, FANCD2, CPSF6, BID, OTUB1, ID1, FZR1, CACTIN, SF1, EVA1C, NELFE,
CHID1, COL26A1, PLXND1, FAAP100, MYBL2, CDCA8, TAF6, PES1, EZR, HAUS7, FEN1, NOC2L, GGCX, PFAS, PCBP2, PABPC4, CDC45, MED24, NCAPH2, PDAP1, DDX54, PDLIM7, EIF2B4, PPDPF, KLF16,
PRMT5, CRHR1, TSSC4, POFUT1, PFN1, ZFP36, DDX24, SH3GL1, ZNF598, RBM4, GTPBP3, DDX56, GNL1, NELFB, ANAPC5, IMPDH2, EEF1D, IL12RB1, SETD6, MCM5, SKIC2, NCDN, EXOSC2, SEC14L3, MYBBP1A,
CDC42EP4, NUP133, HTRA3, ITFG2, CDC20, TCP1, SNRNP70, POLE3, NOC4L, TSEN54, TK1, NASP, TUBA4A, PCSK7, WDR77, FGA, TONSL, SRRT, COQ9, HAS3, USP5, CRIP2, RBM42, AOPEP, ZDHHC6,
EIF5AL1, SPC25, RFWD3, DKC1, NUMBL, IFFO2, NUP85, TUBG1, POLD1, MYG1, C8orf33, DUSP16, GTF3C5, COPS6, CRELD2, SNRPA, AARSD1, MPP2, LYPLA2, CDC42SE1, THOC5, DDX39A, SPOUT1, PLEKHG2, POLR1A,
CMIP, ARHGEF39, RUMY3, B4GALT1, KIF22, MIDN, PKMYT1, CSTF3, EIF3G, JPT1, IGFBP4, VWA1, PELP1, SLC25A22, RANBP1, ALDH1A1, FOXM1, CDK11B, HTRA2, TUBB, DDX28, TARS2, PYCR3, B4GALNT1, PTGES2,
TPX2, XRCC1, ZNF648, BCS1L, INCENP, KIFC3, LRRC59, U2AF2, SEMA6B, ANP32A, ARPC4-TTLL3, RHOU, ANXA1, PRPF4, RRAD, NECTIN1, TAFAZZIN, ABCF2, PPP4R1, TAF15, HARS1, SCG2, SRMS, ACAD9, POLA2,
JMJD8, WDR5, ARHGAP1, OR10A2, PSMD2, SCRIB, GRWD1, ALKBH2, PRPF19, TNS2, MCM7, REEP4, NPTX1, FANCG, TRIM28, FKBP11, CHERP, CACNA1G, CEP131, CAPN15, INTS11, AAAS, SAP18, AURKA, ESPL1,
PSMD4, LRAT, DCPS, EIF4A1, TP53, FKBP10, RECQL4, IPO4, PRPF6, TEDC1, TCOF1, RCE1, EEF1AKMT4, AURKB, TRIP13, NUP93, CTU2, PHF19, LFNG, EIF3C, PITPNM1, DGKZ, DPH2, SPAG5, GAS2L1,
PPIH, LRIG1, PRPF31, GFOD2, EDC4, SAMD4B, AXL, TEDC2, RHOA, TKFC, EZH2, DCAF15, KLHDC4, PRR33, KIF2C, IMP4, TUBB4B, PRTFDC1, TIPE1, DTD1, XRCC3, BRD8, EFHD2, ZBTB48, SMOX,
CCT3, UBE2C, NOL6, PCIF1, FERMT1, UBE2J2, PPM1G, SETD1A, ZC3H3, ABCG1, TELO2, PSMB2, SSBP3, PIGO, BIRC5, VARS1, GSK3A, LMF2, FBF1, DDX23, HDAC3, ADRM1, BOP1, FTSJ3, NLRP2B,
STMN3, NOP16, GTF3C2, MED16, PUF60, CPM, POLR2E, LOC102724023, NAT10, SF3A3, FGB, TROAP, DHX30, CCN4, PDE10A, APOBEC3B, UNG, RRP12
